Gene set: CRCGN014_HEPG2_3H:A14
Species: Homo sapiens
Database: Harmonizome dataset Carcinogenome Chemical Perturbation Carcinogenicity Signatures
Description: phthalic anhydride 39.8 um perturbation at 3 h in HEPG2 (Carcinogenome)
Set type: small molecule perturbation
Association: gene-small molecule perturbation associations by differential expression of gene following small molecule perturbation
Measurement: gene expression by L1000 assay

Increased expression (30):
- CARMIL1 (capping protein regulator and myosin 1 linker 1)
- MAP7 (microtubule associated protein 7)
- UBQLN2 (ubiquilin 2)
- CYCS (cytochrome c, somatic)
- CIAO3 (cytosolic iron-sulfur assembly component 3)
- STK10 (serine/threonine kinase 10)
- PPARG (peroxisome proliferator activated receptor gamma)
- DIPK1A (divergent protein kinase domain 1A)
- MLLT11 (MLLT11 transcription factor 7 cofactor)
- RRS1 (regulator of ribosome synthesis 1)
- SKIC8 (SKI8 subunit of superkiller complex)
- KIF14 (kinesin family member 14)
- NUDT9 (nudix hydrolase 9)
- CCNF (cyclin F)
- MKNK1 (MAPK interacting serine/threonine kinase 1)
- NOSIP (nitric oxide synthase interacting protein)
- SLC1A6 (solute carrier family 1 member 6)
- SAA2 (serum amyloid A2)
- PRKCG (protein kinase C gamma)
- CASP10 (caspase 10)
- CHN1 (chimerin 1)
- IKBKE (inhibitor of nuclear factor kappa B kinase subunit epsilon)
- NDC80 (NDC80 kinetochore complex component)
- KLHL9 (kelch like family member 9)
- KCNK1 (potassium two pore domain channel subfamily K member 1)
- PXMP2 (peroxisomal membrane protein 2)
- KLHDC2 (kelch domain containing 2)
- RPS6KA1 (ribosomal protein S6 kinase A1)
- PLP2 (proteolipid protein 2)
- CKMT1A (creatine kinase, mitochondrial 1A)

Decreased expression (15):
- CNDP2 (carnosine dipeptidase 2)
- ADI1 (acireductone dioxygenase 1)
- CCNB2 (cyclin B2)
- FASTKD5 (FASTK mitochondrial RNA regulator 5)
- ACAA1 (acetyl-CoA acyltransferase 1)
- HMG20B (high mobility group 20B)
- OXA1L (OXA1L mitochondrial inner membrane insertase)
- DNAJC15 (DnaJ heat shock protein family (Hsp40) member C15)
- TXNDC9 (thioredoxin domain containing 9)
- COG7 (component of oligomeric golgi complex 7)
- TCEAL4 (transcription elongation factor A like 4)
- SNX11 (sorting nexin 11)
- HEATR1 (HEAT repeat containing 1)
- EIF5 (eukaryotic translation initiation factor 5)
- CSK (C-terminal Src kinase)
